CPC006 MDST8 6H-nsc 95397-10.0
Homo sapiens, Enrichr library LINCS L1000 Chem Pert

Set type: genes differentially expressed after treatment with a drug or compound
Resource: https://clue.io/

Up-regulated or higher (86):
ABHD6, ABI2, ACBD3, ADA, AGO2, AIF1, AKT2, ALDOB, AMDHD2, ANKRD12, ARID1A, ARSL, ASF1A, ATP2B2, BEX4, BIRC3, BTBD3, BTD, C5, CARMIL1, CASKIN2, CASP6, CCDC81, CCND3, CDADC1,
CDHR1, CDK19, CEP97, CHN2, CHRNA3, CLN3, COL1A1, CPS1, CSHL1, CTF1, DICER1, DR1, EDA, EDEM3, EHMT1, EP300, ERG28, FAM131B, FN1, FSCN1, GDI2, GJB3, GLYR1, GNG5, GUCY1B2,
ISOC1, JPT2, KLF3-AS1, LDAH, LHCGR, MICALL1, MNAT1, NCOA3, NCR3, NR0B1, PLSCR2, PLXDC1, PLXNB1, PMAIP1, PODXL, POLE2, PTH, PTK2B, RFPL2, RFX1, RIMS2, RTN3, SDHB, SLC25A4, SLC29A1,
SLC30A10, SLC38A6, SLC38A7, SPAG4, SPPL2B, SQLE, SRGN, SRPK3, SYNGR3, USP1, XK

Down-regulated or lower (77):
- AAK1 (AP2 associated kinase 1)
- ABCA5 (ATP binding cassette subfamily A member 5)
- AKR7A3 (aldo-keto reductase family 7 member A3)
- ALMS1 (ALMS1 centrosome and basal body associated protein)
- ANGEL2 (angel homolog 2)
- ARHGAP26 (Rho GTPase activating protein 26)
- ASMT (acetylserotonin O-methyltransferase)
- ATP2B1 (ATPase plasma membrane Ca2+ transporting 1)
- ATXN2L (ataxin 2 like)
- BCL7A (BAF chromatin remodeling complex subunit BCL7A)
- CACNA1I (calcium voltage-gated channel subunit alpha1 I)
- CCL19 (C-C motif chemokine ligand 19)
- CDC42 (cell division cycle 42)
- CDC42BPA (CDC42 binding protein kinase alpha)
- CES2 (carboxylesterase 2)
- CHCHD7 (coiled-coil-helix-coiled-coil-helix domain containing 7)
- COL4A3 (collagen type IV alpha 3 chain)
- CRYZ (crystallin zeta)
- CTNNA1 (catenin alpha 1)
- CUL9 (cullin 9)
- CYP1A1 (cytochrome P450 family 1 subfamily A member 1)
- DCAF11 (DDB1 and CUL4 associated factor 11)
- DECR2 (2,4-dienoyl-CoA reductase 2)
- DNAH6 (dynein axonemal heavy chain 6)
- DNTTIP2 (deoxynucleotidyltransferase terminal interacting protein 2)
- DRD1 (dopamine receptor D1)
- DYRK1B (dual specificity tyrosine phosphorylation regulated kinase 1B)
- EIF4B (eukaryotic translation initiation factor 4B)
- EPHX2 (epoxide hydrolase 2)
- ESR1 (estrogen receptor 1)
- FAM53B (family with sequence similarity 53 member B)
- GM2A (ganglioside GM2 activator)
- H2BC8 (H2B clustered histone 8)
- HEY1 (hes related family bHLH transcription factor with YRPW motif 1)
- HLF (HLF transcription factor, PAR bZIP family member)
- HLTF (helicase like transcription factor)
- ID3 (inhibitor of DNA binding 3)
- ID4 (inhibitor of DNA binding 4)
- IDH1 (isocitrate dehydrogenase (NADP(+)) 1)
- IDH3A (isocitrate dehydrogenase (NAD(+)) 3 catalytic subunit alpha)
- IFT122 (intraflagellar transport 122)
- IGF1R (insulin like growth factor 1 receptor)
- IGFBP1 (insulin like growth factor binding protein 1)
- IL13RA1 (interleukin 13 receptor subunit alpha 1)
- ITGA8 (integrin subunit alpha 8)
- ITGB2 (integrin subunit beta 2)
- KLHDC8A (kelch domain containing 8A)
- KRT31 (keratin 31)
- MAN2B1 (mannosidase alpha class 2B member 1)
- MFSD1 (major facilitator superfamily domain containing 1)
- MRPL24 (mitochondrial ribosomal protein L24)
- MYO9B (myosin IXB)
- NEU2 (neuraminidase 2)
- NPBWR2 (neuropeptides B and W receptor 2)
- P2RY14 (purinergic receptor P2Y14)
- P2RY2 (purinergic receptor P2Y2)
- PAH (phenylalanine hydroxylase)
- PIGH (phosphatidylinositol glycan anchor biosynthesis class H)
- PMP22 (peripheral myelin protein 22)
- PPIA (peptidylprolyl isomerase A)
- PPP2R5D (protein phosphatase 2 regulatory subunit B'delta)
- PRPF18 (pre-mRNA processing factor 18)
- PSMG1 (proteasome assembly chaperone 1)
- QPCT (glutaminyl-peptide cyclotransferase)
- RBCK1 (RANBP2-type and C3HC4-type zinc finger containing 1)
- RREB1 (ras responsive element binding protein 1)
- SEC61A2 (SEC61 translocon subunit alpha 2)
- SNTB2 (syntrophin beta 2)
- SPAG7 (sperm associated antigen 7)
- STX1A (syntaxin 1A)
- TGM2 (transglutaminase 2)
- TMEM94 (transmembrane protein 94)
- WNT7A (Wnt family member 7A)
- WSB2 (WD repeat and SOCS box containing 2)
- ZSCAN5A (zinc finger and SCAN domain containing 5A)
- ZSWIM1 (zinc finger SWIM-type containing 1)
- ZWINT (ZW10 interacting kinetochore protein)
